# Mebendazole_NCI-H661

Organism: Homo sapiens
Source: Harmonizome dataset Tahoe Therapeutics Tahoe 100M Perturbation Atlas
Set type: drug perturbation
Association: gene-drug perturbation associations by differential expression of gene following drug perturbation
Measurement: gene expression by RNA-seq

Mebendazole perturbation in NCI-H661 cell line (Tahoe Therapeutics)

Increased expression (100):
TMSB4X, CALR, EEF2, SUPT5H, MYH9, MKI67, ACTG1, DNAJC5, PTMA, EEF1G, NPM1, RPL3, FTH1, THBS1, MYO10, APP, HSPA8, MAP4K4, PSMA7, YBX1, NCAPD2, SF3A1, HNRNPA3, NFE2L1, TMED9,
EIF3A, PPP1R15A, DCTN1, RPL7A, WDR43, PNN, MB21D2, NCOR2, SF3B1, AGPAT1, SPAG9, BHLHE40, H1-4, STMN1, SPAG5, SPTBN1, RPL23, EEF1A1, THRAP3, CNN3, TRIO, HNRNPA2B1, ANXA5, MAPRE1, MYL6,
EIF4H, NUDC, NFKBIA, C1QBP, CNBP, COPG1, UPP1, ADM, VEGFA, HNRNPM, EGFR, RPS4Y1, FUS, FLNA, SEMA3E, CENPF, RPL26, WDR62, PABPN1, MACF1, RPL13A, PCDH18, POLR2A, AURKA, AHNAK,
INCENP, PLEKHB2, GPX4, TMSB10, SRRM2, HNRNPH3, HNRNPUL1, VPS72, SIN3A, ANP32A, SNRNP200, NFAT5, RPL4, NONO, PDCD5, CASC3, ZC3H13, ANXA2, NBAS, SSRP1, RPN1, PER1, THOC1, PDIA4, HNRNPA1

Decreased expression (100):
- HSPA5 (heat shock protein family A (Hsp70) member 5)
- COL11A1 (collagen type XI alpha 1 chain)
- ERBB4 (erb-b2 receptor tyrosine kinase 4)
- VIM (vimentin)
- IMMP2L (inner mitochondrial membrane peptidase subunit 2)
- CDH10 (cadherin 10)
- CDH6 (cadherin 6)
- CADM2 (cell adhesion molecule 2)
- PEG10 (paternally expressed 10)
- PABPC1 (poly(A) binding protein cytoplasmic 1)
- PCLO (piccolo presynaptic cytomatrix protein)
- PCDH9 (protocadherin 9)
- ADGRL2 (adhesion G protein-coupled receptor L2)
- ITGAV (integrin subunit alpha V)
- PFN1 (profilin 1)
- BACH2 (BACH transcriptional regulator 2)
- HSP90B1 (heat shock protein 90 beta family member 1)
- GPC3 (glypican 3)
- GAPDH (glyceraldehyde-3-phosphate dehydrogenase)
- HCN1 (hyperpolarization activated cyclic nucleotide gated potassium channel 1)
- HS3ST5 (heparan sulfate-glucosamine 3-sulfotransferase 5)
- BMPR2 (bone morphogenetic protein receptor type 2)
- GNAS (GNAS complex locus)
- RBMS3 (RNA binding motif single stranded interacting protein 3)
- RPS16 (ribosomal protein S16)
- TRPS1 (transcriptional repressor GATA binding 1)
- FNDC3B (fibronectin type III domain containing 3B)
- STRN3 (striatin 3)
- PHIP (PHIP subunit of CUL4-Ring ligase complex)
- PLPP1 (phospholipid phosphatase 1)
- TSC22D2 (TSC22 domain family member 2)
- MAP4 (microtubule associated protein 4)
- ROBO1 (roundabout guidance receptor 1)
- SNX6 (sorting nexin 6)
- PDIA3 (protein disulfide isomerase family A member 3)
- RERE (arginine-glutamic acid dipeptide repeats)
- GULP1 (GULP PTB domain containing engulfment adaptor 1)
- ARL6IP1 (ARL6 interacting reticulophagy regulator 1)
- MRPS30 (mitochondrial ribosomal protein S30)
- FAM171B (family with sequence similarity 171 member B)
- MARCKS (myristoylated alanine rich protein kinase C substrate)
- MEIS2 (Meis homeobox 2)
- CDH19 (cadherin 19)
- NAP1L1 (nucleosome assembly protein 1 like 1)
- COL1A2 (collagen type I alpha 2 chain)
- NRG1 (neuregulin 1)
- PRKD1 (protein kinase D1)
- RBM39 (RNA binding motif protein 39)
- ITGB1 (integrin subunit beta 1)
- GOLGA4 (golgin A4)
- NIPBL (NIPBL cohesin loading factor)
- UACA (uveal autoantigen with coiled-coil domains and ankyrin repeats)
- DPYD (dihydropyrimidine dehydrogenase)
- SRP72 (signal recognition particle 72)
- ZFAND3 (zinc finger AN1-type containing 3)
- RLF (RLF zinc finger)
- TUBA1B (tubulin alpha 1b)
- PRTG (protogenin)
- YES1 (YES proto-oncogene 1, Src family tyrosine kinase)
- HNRNPU (heterogeneous nuclear ribonucleoprotein U)
- RPS8 (ribosomal protein S8)
- LDHA (lactate dehydrogenase A)
- RAD51B (RAD51 paralog B)
- ASH1L (ASH1 like histone lysine methyltransferase)
- NUCKS1 (nuclear casein kinase and cyclin dependent kinase substrate 1)
- MARCHF6 (membrane associated ring-CH-type finger 6)
- NPAS3 (neuronal PAS domain protein 3)
- PTGES3 (prostaglandin E synthase 3)
- PGAP1 (post-GPI attachment to proteins inositol deacylase 1)
- TENM3 (teneurin transmembrane protein 3)
- RTN3 (reticulon 3)
- SMYD3 (SET and MYND domain containing 3)
- RALGAPA1 (Ral GTPase activating protein catalytic subunit alpha 1)
- CBFA2T2 (CBFA2/RUNX1 partner transcriptional co-repressor 2)
- PUM1 (pumilio RNA binding family member 1)
- STAG2 (STAG2 cohesin complex component)
- EIF4G3 (eukaryotic translation initiation factor 4 gamma 3)
- TNRC6B (trinucleotide repeat containing adaptor 6B)
- IRF2BP2 (interferon regulatory factor 2 binding protein 2)
- RSL1D1 (ribosomal L1 domain containing 1)
- WSB1 (WD repeat and SOCS box containing 1)
- RAPGEF2 (Rap guanine nucleotide exchange factor 2)
- SMURF2 (SMAD specific E3 ubiquitin protein ligase 2)
- CDK6 (cyclin dependent kinase 6)
- SRP54 (signal recognition particle 54)
- CXADR (CXADR cell adhesion molecule)
- TJP1 (tight junction protein 1)
- PPDPF (pancreatic progenitor cell differentiation and proliferation factor)
- PBX3 (PBX homeobox 3)
- TFRC (transferrin receptor)
- RPLP0 (ribosomal protein lateral stalk subunit P0)
- RAB3GAP1 (RAB3 GTPase activating protein catalytic subunit 1)
- NCAM2 (neural cell adhesion molecule 2)
- WASF2 (WASP family member 2)
- ADGRL3 (adhesion G protein-coupled receptor L3)
- METAP2 (methionyl aminopeptidase 2)
- ZFPM2 (zinc finger protein, FOG family member 2)
- RDX (radixin)
- SMCHD1 (structural maintenance of chromosomes flexible hinge domain containing 1)
- HSP90AA1 (heat shock protein 90 alpha family class A member 1)
